Organism: Homo sapiens
Source: Harmonizome dataset LINCS L1000 CMAP Chemical Perturbation Consensus Signatures
Set type: small molecule perturbation
Association: gene-small molecule associations by differential expression of gene following small molecule perturbation
Measurement: gene expression by L1000 assay

Increased expression (2):
NFKB2, SUV39H1

Decreased expression (5):
- TOMM34 (translocase of outer mitochondrial membrane 34)
- ITGAE (integrin subunit alpha E)
- TUBB6 (tubulin beta 6 class V)
- CRK (CRK proto-oncogene, adaptor protein)
- TBX2 (T-box transcription factor 2)

Gene list: SKF-83822
